Organism: Homo sapiens
Source: Enrichr library L1000 Kinase and GPCR Perturbations
Set type: genes differentially expressed after knockdown, knockout, mutation or overexpression of the named gene
Resource: https://clue.io/

Up-regulated or higher (300):
FAM186A, RARS2, MYH7B, KIF5A, CIRSR, SERPINI2, SPATA31F2P, SLC1A4, LOC729799, KIF25, DTNB, TAPT1, LOC202181, TUBGCP2, LFNG, CSN2, GHR, ANKRD26, BAG4, ANKRD36BP2, TCL6, GRM7, ACVR1B, WNT1, SHANK2,
ADPRH, NFRKB, CUL3, INVS, PRKN, PCDHGA8, MAPK1, TBX2, MARK2, NACA, BBS7, PRKCH, XYLB, GALR2, FLJ21369, RPS2P45, KLHL20, DMC1, FAM182B, MDM2, DHFR, ALDOAP2, TIMM8A, RNF122, ST20,
KNL1, GP6, CAMTA1, EZR, SETD4, MADD, ZNF280A, PASK, WIPI2, TRAF3, PRDM2, AVL9, ESS2, PRR14, MLNR, RFX1, PCDHGA10, LPAL2, BMP8B, ANO1, CCDC87, BLTP1, ANKRD34C, VPS13D, PGK1,
MVB12B, RASGRF1, PIK3R4, STAM2, AZGP1P1, TBC1D17, CAPN10, AMOT, SPATA6L, KLHL29, TTTY2, LOC100130741, CRYBA1, AOC2, GOLGA6A, ZNF75D, GAPDH, NOL10, TECPR2, CA5BP1, NR2F6, SCIN, CPT1A, CETP, MAGI1,
FLJ11292, MFAP3, ATXN3L, VPS13B, MCM3AP, FOXP3, MSX2, ZNF205-AS1, ASCL2, TAS2R14, DUSP21, SHC3, CEACAM4, ERCC4, ZNF471, SAXO6, SMIM14, MSANTD2, AMELX, ALDOC, SOAT2, CSTA, ARFGEF2, RPL34, DLX4,
LRRC40, SLC35F5, SENP2, SPTLC3, HSPA1L, TRMT2A, HEYL, PEX16, ATP11A, ARHGEF17, PRPF31, SERPINB10, CDK13, ZNF79, NR6A1, IRF5, CCDC51, LINC00328, ANKZF1, UBC, CHRNB4, USP53, FSTL4, GPHN, GOLIM4,
CEACAM6, SMR3B, GTF2H2B, OR2B6, TTPA, AFF2, PRKAG2, PRUNE1, IRS4, CNOT4, LOC647070, MZT2B, PHF24, VENTXP1, HS3ST3B1, DDR1-DT, CACNA1G, CEACAM3, SYNJ1, FGF20, NPTXR, TEP1, TAS2R7, RRP12, CPNE6,
HLA-DRB6, SAFB, CFAP44, SSTR1, ZNF550, PDE11A, ASIC2, COPG2IT1, NOX3, PCSK6, PTPRU, PRDM10, CASP2, POU4F2, NRXN1, RRH, VAV2, TIMM17A, AKIRIN2-AS1, ZNF484, COL4A3, MAP4K2, GFRA2, SBNO1, LOC100505960,
CBX2, CIITA, ZNF318, TMOD2, LARP7, PIKFYVE, ZNF391, CLCN6, NPHP1, SREK1, CFAP74, CEP152, NRG2, RNF32, MAX, PPP4R2, DNAH3, LRIF1, AKR1C2, MAP3K9, CCDC92, SCRN3, ERC2-IT1, SLC6A16, SUV39H2,
NBR2, HMGA2, COQ8B, SCGB2A1, NAB2, SLC25A30, FAM224A, ULBP1, GRM8, KIR3DX1, SOX30, DCAKD, CNOT3, TBCD, ZNF343, FBXL18, MED9, MFAP3L, IFNA6, KRTAP4-7, PCNX2, H3C6, ASMTL-AS1, ADAM23, ACTL6A,
RPS4X, LINC01558, REEP2, HTR1A, ZNF208, ADAM7, TGFA, PTGER1, CEP131, SLC25A16, TAF6L, TRPC5, FOXD2, HOXB8, SBF1, EEA1, PIDD1, HTR1E, MLLT1, PHAF1, ANKS1B, LCMT2, PEX11A, FRS3, VHL,
CACNA1E, TBX10, SLC4A5, KLF8, RRN3P1, ARHGEF12, ECE1, TCFL5, CAMK2A, ZBTB17, KIAA1549L, TEX41, SLC39A9, HLA-DRB4, SH2D3C, SLC6A2, VCPIP1, MTHFSD, CDK5R1, PPEF2, UBE2D2, OR12D2, PCDHA5, MPP2, ADAM22

Down-regulated or lower (300):
ABCC8, ADAM20, AGR2, ALAS1, ALKBH4, AMIGO2, ANAPC13, AQP7, ARK2N, ARMC6, ARMC8, ART1, ASIC4, ATF6B, ATP8B2, AUNIP, AVPR2, BAZ2A, BCAP29, BCL2, BICDL1, BRD7P3, C13ORF41, C14ORF56, C1orf159,
C2, C5orf22, CA5B, CAMKK2, CATSPERZ, CCDC134, CCHCR1, CCN1, CCN2, CCT5, CD3G, CDKL5, CDYL, CELF3, CEMP1, CENPO, CGGBP1, CHAC1, CHRD, CLDN9, CLOCK, CLUH, CNBP, CNPY4, COA7,
COX10, CRACDL, CRHR1, CRYBG2, CRYGB, CSDE1, CSRP1, CYP2A7P1, DCAF17, DDAH1, DDO, DDX28, DDX3X, DICER1, DNAJB12, DOLPP1, DOP1A, DR1, DYNC1LI1, DYRK1B, ECE2, EDN2, EPS15, ESRRA, ETV2,
ETV7, F2RL3, FABP2, FARS2, FBXO46, FBXW10B, FGF18, FGF22, FUT7, GABRA6, GCNT4, GDAP2, GEMIN2, GIPR, GJA9, GLI3, GLRA1, GNAT1, GOSR2, GPATCH1, GPATCH4, GPR107, GPR12, GRIN2B, GRIN2C,
GSK3A, H2BC15, H3-4, H3C3, HCFC2, HEATR3, HLA-DQA1, HNF1A, HOXB3, HRH2, HRH3, HS3ST2, HTR3B, HTR6, IBTK, ICE2, IGFALS, IL2, ILF3, IMPG2, INE1, INF2, INPP5B, INTS14, INTS7,
JPH2, KCNA10, KCNC2, KCNC4, KCNIP2, KCNMB2, KIAA0509, KIF1C, KIRREL1, KLF17P1, KPLCE, KRT83, KRT8P12, KRTAP5-9, KSR1, LAMA2, LBX1, LMNA, LNPEP, LOC100294145, LOC100506469, LOC388796, LOC400084, LRRFIP2, LYZL6,
MAP7D3, MAPK8IP1, MAPKAPK5-AS1, MAST2, MC1R, METAP2, MGAT5, MKS1, MLL4, MMP17, MMP19, MOB1A, MPV17, MRE11, MRPS12, MRPS28, MSH4, MTMR8, MTRR, MYBBP1A, MYBPC3, MYCBP, MYF5, NDUFAF5, NECTIN1,
NIPAL3, NOP56, NOS1, NUP188, OBP2A, OCLM, ODAD2, OGG1, OR12D3, OR2H2, PAK4, PBX2, PCDHA2, PDHX, PDIA2, PDZD7, PELP1, PFAS, PGLYRP4, PHLDB1, PI15, PI4K2A, PIGB, PIGC, PIK3R2,
PIN1P1, PKD2L1, PLCB3, PLOD3, POLL, POLR2L, POM121L2, PPP1R2C, PPP2R5E, PPT1, PRDM4, PRKCD, PRORP, PTAFR, PVT1, PWP1, QTMAN, RBMS2, RBP3, RBPJL, RCE1, RECQL5, RIC8B, RMND5B, RNASEH2B,
RNF5, RPS16, RPS27A, RSPH6A, RUNX1, SAA3P, SARS2, SCN2B, SDC1, SEMA6C, SF3B3, SGCD, SLC12A4, SLC19A4P, SLC1A6, SLC29A3, SLC39A1, SNAPC4, SOX15, SPACA1, SPART, SPCS3, SPEF1, SPTBN4, SRCAP,
SRF, STAT5A, STIL, STK38, SUPT5H, SYDE1, TAP2, TAPBP, TBC1D29P, TBL1Y, TEAD3, TERF2IP, TES, TEX13A, THOC7, THTPA, TIMELESS, TMEM115, TMPRSS5, TNFAIP3, TNPO2, TOE1, TOMM40, TPT1P8, TRAM1,
TRAV8-3, TRD, TRGV5, TRIP4, TSR1, TTC38, TXNRD2, UBA2, UBAP2L, UBXN1, USP24, USP32, VN1R1, VPS39, VPS45, WARS2, WASL, WDR59, WDR77, WNT8B, ZMYM4, ZNF362, ZNF576, ZNF609, ZNF639

Gene set: PRKCD knockdown 96h HA1E
